Organism: Homo sapiens
Source: Enrichr library LINCS L1000 Chem Pert Consensus Sigs
Set type: genes differentially expressed after treatment with a drug or compound
Resource: https://maayanlab.cloud/sigcom-lincs/#/Download

Up-regulated or higher (244):
ABCC1, ABCC4, ACACA, ACAT2, ACLY, ACSL3, ACSL4, ACVR1B, ADAMTS1, ADCY1, ADD3, AHNAK, AKAP8L, ALCAM, ALDOC, AMDHD2, ANKRD10, AP3D1, APOB, ARGLU1, ARHGEF3, ATP1B1, ATP2B1, ATP6AP1, ATP9A,
BASP1, BIK, C2CD2, C7, CAPN2, CCN3, CCNG2, CCNL2, CD46, CD9, CDK5RAP3, CEACAM5, CFB, CLCN7, CLGN, COL6A3, COLEC12, CRYBG1, CST3, CSTB, CTSA, CTSK, CXCL9, CYP1B1, CYP51A1,
DDIT4, DDX5, DHCR24, DHCR7, DHRS2, DMXL2, DNAJA3, DNAJB1, DUSP4, DUSP5, DUSP6, E2F2, EBP, ECM1, EHD3, ELOVL6, EMP3, ENAH, ENO2, ERCC5, ERG28, FADS1, FADS2, FAM117A, FAM50A,
FASN, FBN2, FDFT1, FDPS, FGF13, FKBP9, FN1, FOXO3, FTH1, FXYD2, G6PD, GABRE, GBP2, GLA, GNPDA1, GOLGA8A, GPNMB, GPX2, GPX4, GRN, HMG20B, HMGCR, HMGCS1, HMOX1, HSD17B14,
HSD17B7, IDH1, IDI1, IGF2BP3, IGF2R, IGFBP5, IKZF1, IL6R, IL7R, INSIG1, IRS2, KANK1, KLHL21, KLK10, KLK11, LAMP1, LCK, LDLR, LDOC1, LEF1, LGALS2, LGALS3, LPIN1, LSS, LUC7L3,
LYST, LYZ, MAFB, MEIS1, MEIS2, MFAP4, MGAT4B, MICALL2, MN1, MSMO1, MVD, MVP, NAV2, NCK2, NCOA2, NDRG1, NEU1, NKX3-1, NOTCH2NLA, NPAS2, NPC1, NPC2, NPIPA1, NPY, NRIP1,
NSDHL, NTS, OAT, OGT, OSBPL10, P4HTM, PANK3, PDE4DIP, PDLIM4, PDZK1, PEBP1, PEG10, PFKP, PIK3IP1, PILRB, PIM2, PITX1, PLCB1, PLXNA1, PNPLA3, POR, PRKCA, PTGER4, QPRT, RAB29,
RAB5B, RCBTB1, RDH11, RND3, ROBO1, RSRP1, SC5D, SCD, SCML1, SCPEP1, SDCBP, SERINC5, SERPINA1, SERPINB2, SFRP1, SGK1, SH3BGRL, SLC12A2, SLC1A1, SLC25A1, SLC2A6, SLC35E2B, SLC38A1, SLC7A7, SLC7A8,
SOBP, SOX9, SPRR3, SPRY2, SQLE, SQSTM1, SREBF2, STC2, STK26, SVIL, TBC1D9, TBX3, TCF20, TFPI, TGFBR3, TIMM17B, TM4SF1, TM7SF2, TM9SF3, TMEM135, TMEM41B, TMEM97, TMPRSS11E, TMT1A, TNFAIP2,
TNS3, TPP1, TRIB2, TSPAN8, UPF3A, VAT1, VEGFA, VNN1, VPS13C, WBP2, WEE1, WLS, ZC3H13, ZCCHC14, ZFC3H1, ZKSCAN1, ZMIZ1, ZMYND8, ZNF91

Down-regulated or lower (246):
A2M, ABCG1, ABHD10, ACOT9, ACSL5, ACTR10, ADGRF5, AHCY, AIMP2, AK1, AKTIP, ALOX5AP, ANO1, ANOS1, ANXA10, AP1S1, AP3S1, AQP1, ARG1, ARHGDIB, ARMCX2, ASPN, BBOF1, BTG3, C1QBP,
CA2, CA4, CAV2, CCDC86, CCNB1IP1, CCT4, CD200, CD93, CDC20, CDC42, CDKN2C, CFAP20, CLCA4, CLDN5, COL3A1, COPS4, CRABP1, CRK, CRLF1, CST6, CXCL14, CXCL2, CXCL3, CXCL8, CYP4B1,
DCTN3, DCTN6, DDX21, DLC1, DLD, DLST, DUSP12, ECHDC3, EDF1, EFHD1, EIF3I, EIF5, ELF5, EMC8, EREG, ETF1, EXT2, F2RL1, FABP5, FAM107A, FANCG, FASTKD2, FBXO11, FCGBP, FLG,
FTO, FXYD1, FXYD5, GABRP, GADD45B, GALC, GCLM, GFAP, GGCX, GINS2, GPATCH8, GPM6B, GPN1, GTF3C4, HAL, HAUS4, HBB, HIGD1A, HOPX, HOXB7, HP, ID1, ID3, IFITM2, IFITM3,
IGF1, ILF2, ILK, IMP4, INHBB, KLF9, KRT10, KRT7, LAPTM5, LEFTY1, LRRC17, LSM2, LSM3, LTF, LYRM4, MMP7, MPC1, MRM3, MRPL22, MRPL39, MRPL42, MRPL48, MRPS11, MRPS2, MRTO4,
MS4A12, MT1E, MT1F, MT1H, MT1HL1, MT1M, MT1X, MTHFD1, MTUS1, MUC4, MYCBP, MYO1B, NDRG2, NDUFB3, NDUFB6, NDUFS3, NDUFS4, NDUFV2, NEDD9, NIP7, NME1, NNMT, NPM3, NR1D2, NR4A2,
ODC1, OLFML2A, OLFML3, OXA1L, PCLAF, PCNA, PEA15, PER2, PFDN1, PHB2, PLP1, PLPP1, PLS3, PNO1, POLE2, POLE3, POLR1E, POLR2I, PON3, PPP4R1, PRKACB, PRMT5, PRPS1, PSMA3, PSMA6,
PSMC3, PSME3, PTP4A1, PWP1, PXMP2, RAD23B, RAP1GDS1, RBBP8, RBM7, RBMX, RBP1, RCAN1, REEP5, RFTN1, RGCC, RGS10, RHOA, RPA3, RPH3AL, RPP40, RPS5, RRP12, RRP15, RRS1, RSAD2,
S100A2, S100A8, S100A9, S100B, S100P, SDC2, SDHD, SELENBP1, SELENOW, SERPINH1, SFTPB, SLPI, SNRPB, SOSTDC1, SPON1, SRGN, SRP72, SSR1, STOML2, TAGLN2, TCIM, TCN1, TGFB2, TGFBR2, TIMM9,
TMEM14B, TMEM176A, TMEM176B, TMPO, TMX2, TPRKB, TRIAP1, TRIM28, TSR1, TXNDC9, TXNL1, U2AF1, UBAP1, UBE2N, UBE2NL, UGP2, UGT2B17, VAMP8, VAPA, WFDC2, YTHDF1

Set: FIT
